# Up-regulated Genes In HD Vs Control Fibroblast-Derived Neurons GSE84013

Organism: Homo sapiens
Source: Enrichr library HDSigDB Human 2021
Set type: gene signatures collected for Huntington's disease research
Resource: https://www.hdinhd.org/

Genes (586):
RYR2, TMTC1, RBBP8, ZNF729, MAGEA3, EZHIP, SRGAP1, MYRIP, PBK, RXFP2, PLA2R1, ST6GALNAC5, ADAP1, TMC4, HECW2, RXFP3, GRIA1, PCSK1, MAGEB6B, ROBO2, SLC38A4, ERMN, ADAMTS20, LGSN, BARHL2,
CDH12, BGN, CCDC141, CCDC178, PHYHIPL, VWC2, EVX1, TRIB1, ITGB8, OR2D3, LHX8, DLX5, OLFML3, IL12A, PRDM6, CTHRC1, SAMD5, SCG2, MLIP, ACTL6B, FGF12, NCF2, ST6GAL2, CACNA1G, CDH20,
PPP2R2B, CPLX2, SLC35F3, HOXD13, PIK3C2G, SEMA3A, KLHL31, SCN3A, CHGA, GUCY1A1, HOXD12, KCNJ9, VSTM2A, GALNT13, DDI1, CNBD1, MAB21L1, ZNF804B, CYP7B1, SYT4, MAST4, KLRC4, COL9A1, CDH9, NAALADL2,
MYL1, VTCN1, ANO4, BMP3, SEZ6, FILIP1, APOD, CHST5, GDF10, IL18, AK5, GRIA2, LRRTM4, GPR34, MYO1H, LYPD1, GRIK1, ISX, CDH18, EYA1, TENM1, KCTD4, CFAP61, NME8, BRINP2,
TSPAN12, POF1B, GLRA1, FRMPD2B, OR10A5, KCNA4, CADM2, PCDH11Y, PDE3B, ZNF99, GABRG2, FGF13, UNC5D, CCSER1, ADORA2A, ROBO4, KCNK1, ADAMTS19, CCDC169-SOHLH2, GLRA2, KLRC1, EPHA8, FIGN, ANKRD45, UPB1,
ZNF91, CCDC60, HOXD10, CTNND2, UNC80, GPR158, PCSK1N, ANKRD7, RIMS4, SLC5A12, ADCYAP1, ZNF208, PRSS55, SYT5, ZMIZ1, CT55, KLRB1, NEBL, EPHA5, DACH1, TRABD2B, GRM1, MTCL1, MYO18B, GRM7,
DENND1C, ST6GALNAC3, DMTN, TMEM196, PTPRZ1, GABRA1, KIAA0319, FGF9, CLVS1, DGKK, SPC25, MC4R, ABI3BP, PKIB, CDC50B, GABRG1, INPP4B, TMEM108, VWDE, CDK15, TACR3, KANK4, B3GAT2, ATP8B4, RASGRP3,
VAV3, TECRL, CFAP47, FRK, AXDND1, RASIP1, NAT1, NAV2, NDST4, RTL9, KLF14, CCDC68, KCNMA1, DGKB, SMPD3, HS3ST5, TSHZ2, KRTAP11-1, ADCY2, CKMT1B, ENPEP, HPCA, OSTN, LRFN2, OR2A1,
KCNB2, CTTNBP2, FGF5, OSR1, CBLN2, CAMKV, OTX1, OPRM1, MSR1, ATP2B2, SCG3, SPAG17, TYRP1, GRIA4, LYPD8, MYCT1, NELL2, TTC29, HOXD11, DCLK2, RGMB, CPNE4, GABRA2, ANKRD22, CCDC152,
XKR9, ERVFRD-1, HLA-DQB1, PLEKHA6, FSTL5, KLHL13, TAFA1, CPLX1, MAGEA11, SHC3, SERPINI1, GLDN, ITGA2, DPP10, DNAH6, KCTD12, RIPOR2, WDR72, MAGEB6, TBR1, GPSM3, GPM6A, CDRT4, MAP1B, LCN9,
KCND2, KLHL34, HOXA10, ROBO3, SNAP91, OTOGL, SCN1A, CHRNB2, LIPH, OR10A2, GNAO1, CA10, LRAT, SOHLH2, MAGEA4, THSD7A, DISP3, FGF20, ENAM, DISP1, HOXA9, SORCS3, PKIA, NETO1, RASGRF2,
KCNT2, ZPLD1, SEZ6L, ZNF804A, GDF5, PPFIA2, OMG, SRRM4, FERD3L, CKMT1A, SATL1, CLDN24, LCP1, HOXA11-AS, RGS17, GAL3ST3, CSMD3, TIPE2, KRTAP8-1, MFAP4, FOXP2, MYOM1, ADAMTS5, POMC, GABRB3,
CSRNP3, CCBE1, DHRS2, SLC35F1, HSD17B13, KCNB1, HCN1, PCDH11X, MAGEA12, RGS6, ASIC5, SLC4A10, PTH, MSTN, PDGFB, LRRTM1, ETV1, FRMD7, SCARA5, KCNN2, SLC35F4, TTLL6, EPHB1, EDNRA, NPFFR2,
PMCHL1, SLC5A4, MAGEA8, LMO3, MAGEA1, UNC5A, ITPR2, KRTAP7-1, SLC24A4, KCNS2, ZNF107, ARHGDIB, JAKMIP2, SYP, HAND2, MGAT4C, ADRB2, MAGEA10, PPP1R1C, C1QTNF3, FAT4, HS6ST3, MAGEC2, PCDHAC2, UNC5C,
CDH10, MYOT, PCDHA11, GKN2, PCDHGB4, PTN, POU4F2, ZIC4, HRH2, CD74, CHST6, NTS, MAGEA9, MAGEA6, PRSS30P, ARHGAP25, DOC2B, COX7B2, ASTN1, ANGPTL1, IL7R, CLVS2, PSAPL1, CBLN4, AGMO,
OR4F15, BMP5, KCNH7, MEST, FRMPD2, PCDHA9, KCNH5, SKIDA1, ARPP21, NMBR, TNR, PARVG, CNTN1, PAPOLB, CACNA2D3, BCHE, CCDC150, NPY6RP, RSPO2, LRFN5, LHFPL3, CYP46A1, CACNB2, PCDHA8, IRGM,
EPB41L3, TMPRSS15, NAT2, NPTXR, MN1, ESRRG, ZFP57, NYAP2, B3GALT1, LGR6, TOX3, TMEM71, F5, IQCJ, RAB3C, KSR2, FUT9, ASIC2, ATOH1, GLRA3, GALNT9, ELMOD1, STMND1, MAGEA2, NIPAL2,
GRIK2, HOXA11, SLC22A3, GK2, NSG2, KCNC2, FUT8, CCDC13, LNX1, GJD2, LINGO2, AFF2, SLITRK1, ANGPTL7, KCNQ2, TMCC3, C1QTNF7, DAB1, GPRIN3, HLA-DQB2, GPR135, CLEC2D, FAT3, SPMIP9, PAH,
OLFM3, PCDHA10, XKR7, NKAIN1, CHST8, MEI4, SVOP, LRRC7, PCDHA13, SYT1, OR2A42, GFRA2, KCNIP4, NOL4, CHRM2, MORC1, SAMSN1, HMGCLL1, SPOCK3, INSYN2A, FSHR, CELF4, LRATD1, HHIP, KLHL1,
DCHS2, TNFSF13B, SMIM18, UNC79, L3MBTL4, FCER1G, LMX1A, CSMD1, GRID2, TMEM132B, GATA3, STK32B, RERGL, CYP3A5, ZNF385B, CA1, RGS7BP, RAB27B, TM4SF1, MARCHF11, CCN5, PTGER4, MAGEA2B, PRIMA1, UPP2,
ASXL3, CNTN5, GPR141, NRG3, N4BP3, LIPC, MAGEA9B, VNN1, ERC2, TRIM55, CRH, ELAVL4, FREM2, SLC14A1, ACOT11, XKR4, LINGO1, ELAVL2, TNS3, ESR1, ANO3, AMPD3, GABRB2, ST18, NPY2R,
MUC15, SHD, NOVA1, SHISA6, CNTNAP5, PMCHL2, MGAT4A, TRIM9, GUCY1A2, UNC13C, SLC27A6, L1CAM, ADCY8, ALPK2, IQSEC3, CHGB, PCDHA6, HORMAD1, AQP4, LRRC1, MYH15, EVI2B, SLC15A5, KCNV1, RASSF9,
LIPK, STMN2, MACROD2, GPR155, CENPF, SNCA, NDST3, GRIN3A, DOCK2, VWC2L, AMBN, DSC1, SLA, SNX10, EPHA6, SLC26A4, GUCY1B1, TBX5, CCL5, SPHKAP, PMCH, PPP4R3C, PGBD5, CA4, DNER,
WNK2, RAPGEF5, MAOB, DNAH11, SLITRK6, FGF1, SHISA9, ASPDH, MAP2, DLGAP1, KCNC1

Study: GSE84013
